Set: Reverse reaction polymerase chain transcription, PMC6116394 (Table1)
Species: Homo sapiens
Database: Enrichr library Table Mining of CRISPR Studies
Study: PMC6116394
Set type: hits from tables of published CRISPR screens

Genes (20):
AFP ATOH1 DLX5 ESPIN EYA1 GAPDH ISL1 KLF4 KRT8 MSX1 MYO7A NEUROD1 NTRK2 PAX2 PAX6 PAX8 POU4F1 POU4F3 SIX1 SOX2
